Organism: Homo sapiens
Source: CM4AI KOLF21J CRISPRi Gene Perturbation Atlas, Harmonizome

Up-regulated genes (240):
KCNH7, CSTA, SYNE3, KCNJ15, ZCCHC12, H1-0, ZSCAN5B, SLC26A9, MYF6, CCDC117, PSMG4, FKBP6, DSG1, LRRC74A, CTXND2, OR52H1, WNT9B, RSPH6A, HTR2A, DIPK1C, AP1B1, TMEM132E, KCNE2, RELB, CFAP61,
ANXA13, ASMT, SLC17A1, NXPE2, GPR75, SMPD1, PRMT2, SLC71A2, PGC, S100G, IL1R2, TMPRSS6, IFI35, WNT8B, LGALS2, FAM81B, LENEP, SH2D1B, MS4A4A, FAM220A, RP1, DRD4, SDR16C5, TMCO6, IL15,
EMCN, TMEM126A, TPPP, GOLGA8M, PLAAT4, DRD2, RNF224, RAD1, ASCL1, GPR87, H4C12, GNRHR, MED31, S100B, KLLN, GABRR3, PCDHGA2, OR2J2, VPREB3, ATP6V1H, HNF1B, AKR1B15, PGAM4, NPNT, TUBA4B,
ADAT3, DDC, TDRD6, ENDOU, SDR9C7, NPFF, FOXP1, KCNA7, PTGIR, AANAT, PLEKHD1, PCDHGA3, ARSH, THAP10, LY96, LRRC32, OR51I1, MTERF1, SIAH3, HSPB7, CABP7, MYOCOS, C8orf48, CXorf58, RPE65,
ZNF507, APOL6, KIF11, CLEC14A, GLYATL2, IFNL2, SLC28A1, CFAP99, STOML3, TPH1, C2CD4B, SPOCK2, SMIM42, ZNF541, RGS13, LMOD1, ACSM5, ZNF526, IFITM10, C17orf114, C17orf113, GDPD5, CLPSL2, IL17REL, OCM,
ZNG1E, FGF10, PLIN1, TUT7, LHX5, GAL3ST2, LAMA1, FOXN4, APOA2, LRRTM2, ULBP1, DLGAP4, MAP1LC3C, PITX1, ARHGAP9, CATIP, KCNJ9, IL12RB1, HMGB1, PRRT4, OR2AG1, SV2C, CASQ2, ASB4, NOD2,
OR56A3, NKX2-6, MSLN, AMPD1, TF, CYP2A6, ACOT12, TFAP2A, HEXD, AFG2A, LRRTM1, BIRC3, MYC, MS4A15, ANGPTL5, SYT5, DLX6, FBXL8, KLK9, MISP, TMEM151B, SLC6A18, BTNL2, SLC4A11, BTG4,
ADH6, DBX2, C14orf39, PHAX, NFILZ, TUBB8, CCDC88A, BHLHA15, DDAH1, MEIOSIN, LOC124906892, OR5H2, GLOD5, R3HDM4, GC, VGF, TAL2, COL25A1, ADAMTSL2, GSDMA, SPAG6, TLR8, OOSP3, NWD1, GREM1,
KLK2, NPAT, TBATA, GJC2, CD8A, THAP12, ADAD2, MDGA2, ARHGDIB, IQCC, PCDHB7, ERCC4, IL21R, ZNF436, KHDC4, PCDHGA4, BEGAIN, HRCT1, ADIPOQ, FZD1, CRYGN, CLDN7, NMUR1, SP100, TM4SF4,
CCDC15, CFAP97D1, AZGP1, SPATA3, CFAP52, CRHR1, BBS2, GBP6, EFCAB12, OR5B2, EIF2A, WDR53, CBLL1, ABCA6, CHRD

Silenced gene: FBXL3
